# WDR55

Organism: Homo sapiens
Source: CM4AI KOLF21J CRISPRi Gene Perturbation Atlas, Harmonizome

Up-regulated genes (294):
ADAM11, ADAM28, ADAMTSL4, ADCY2, ADGRA1, AGT, AHSG, AIFM2, AKAP10, AKAP3, AKR1C1, AKR1C3, ALOX12, ALPG, APCDD1, ARHGEF25, ARHGEF28, ARHGEF37, ARRDC3, ASAP2, ATP6V1G2, B3GALT2, BAIAP2L2, BBOF1, BCL3,
BMX, BORCS7, C11orf42, C1orf226, C2CD4C, CARNS1, CCDC157, CCDC169, CCDC196, CCDC22, CCR10, CD163, CD164L2, CD177, CD200R1L, CD53, CDH18, CDH26, CER1, CFAP418, CFAP61, CGREF1, CHRNB4, COL6A3, COL8A2,
CP, CPEB4, CPLX1, CRAMP1, CRPPA, CRYZL2P-SEC16B, CSGALNACT1, CSRNP1, CTF1, CXCL11, CXorf58, CYP11A1, DAGLA, DENND1C, DENND2D, DEPDC7, DGAT2L6, DISP3, DNAI1, DNAJB11, DNAJC28, DNAJC30, DOCK7, EBF1, EDA,
EDDM13, EDEM1, EFCAB13, EFCAB7, EGFR, ELFN1, ENPP4, EPB41L2, EPHA2, EXOC2, EYA4, FAM110C, FAM43A, FAM90A1, FBLN5, FCMR, FGF19, FGF20, FLRT1, FOXB1, FSTL3, FTSJ1, FUT8, GALR3, GCKR,
GLIPR1L1, GNGT1, GPRIN3, H1-1, H2BC15, H3C13, HACD4, HCN3, HLA-DQB1, HTR2B, IDUA, IFIH1, IGFBP6, IL17D, IL1A, INHA, INO80B, IQCJ, ITGA5, KCNE5, KCNK3, KIF9, KIRREL3, KLHL17, KRTAP5-7,
LAMA3, LAMC2, LGALS9, LPAR6, LRFN1, LRRC19, LRRC20, LRRC55, LRRTM2, MAN2B2, MANSC1, MAT1A, MBNL2, MCAT, MDGA1, MEF2C, MEP1A, MIER2, MOCS2, MPP3, MPV17L, MRC1, MT1M, MYF6, NALF2,
NANP, NAT2, NCCRP1, NFKB2, NGFR, NKX3-1, NME8, NOTO, NOTUM, NRIP2, NXPH3, NYX, OGDH, OGFOD2, OMG, OPRD1, OR2T8, OR56A1, PABPC4L, PACSIN1, PCDH17, PCDHB15, PCDHGA7, PCDHGA9, PCDHGB6,
PCP4L1, PDE7B, PEBP4, PELI3, PEX11A, PGLYRP1, PLA2G2A, PLCD4, PLCXD3, PLD1, PLEKHG4B, PLPP7, PNMA8B, POLM, PPM1E, PPP1R3E, PPP1R9B, PRICKLE2, PRR19, PRSS50, PTPN11, PTPN14, PTPRB, RALGAPA1, RASL12,
RBP5, RCC2, RDH5, RETREG1, RGS16, RHBG, RILP, RNF212B, RNF43, RNF6, RP2, RPGRIP1L, RPP30, RPS26, SAXO2, SCN1A, SDSL, SEMA4A, SERPINA10, SERPINE1, SERTM2, SGCG, SHC2, SHE, SIRT4,
SLC12A1, SLC12A3, SLC22A9, SLC26A8, SLC29A4, SLC2A9, SLC39A4, SLC5A10, SLC5A5, SMPD2, SNAI1, SPATA2, SPATA21, SPDYE11, SPIN2A, SPTB, STAB2, STAC2, STAT4, SV2C, SYBU, TAS2R19, TAS2R4, TCL1A, TDRD12,
TES, TEX264, TLE4, TMC6, TMEM17, TMEM232, TMEM74, TMPRSS6, TMUB1, TMX1, TNFSF11, TNPO1, TNPO2, TNXB, TPO, TPTE, TRABD2A, TRIB3, TRIM69, TTC22, TUBA8, TYMP, UBE2U, ULBP3, UNC5A,
UPK3BL1, VCX3B, VILL, WDR1, WNT3A, WWP2, ZBTB33, ZBTB49, ZNF165, ZNF222, ZNF230, ZNF284, ZNF324, ZNF432, ZNF491, ZNF546, ZNF57, ZNF630, ZNF800
